Silenced gene: NEK4
Species: Homo sapiens
Database: CM4AI KOLF21J CRISPRi Gene Perturbation Atlas, Harmonizome

Up-regulated genes (180):
SERPINC1, ALOXE3, MUC5B, MUC1, ASPA, ECM1, SMPX, DBH, SND1, ASB15, H3-4, FOSB, TBPL2, S100A9, HSD17B13, ADAM7, PLET1, H2BW1, LPXN, DHH, PPBP, PLVAP, ANGPTL8, SERPINB3, HNF4A,
KLK15, MORC1, CLEC2A, TNIP3, GSC, SLITRK6, NACAD, NRSN1, MAMSTR, TMEM89, SPMAP1, OR56A4, KLHL1, TRIP10, HRG, P2RY8, BHLHA9, AGBL4, CCDC121, OR6F1, SLC6A4, KRT15, VWA3B, GPR85, NEK10,
LST1, CHRND, OR52E8, PCDHGA4, OR1C1, BTC, CCDC126, RCL1, TNFSF14, GPX6, C4orf51, IRF5, PNMA5, KCNA5, LONRF3, SPATA4, TAF15, CFAP45, NAA15, TCF23, OR51I2, ANKRD40CL, CACNA1A, RNF225, LY6K,
ADAMTSL2, ACOD1, VCX3B, TRPV5, POSTN, ZNF184, NPFFR1, KCNV1, SMIM23, C18orf63, MPP4, CATSPER1, MARCOL, ARSH, APOL1, MS4A12, NYX, VWA5B2, MEIOSIN, GNAT2, GTSF1, MS4A2, RHOV, MYOC, ADCY2,
DIAPH3, GAS2L2, TBC1D21, TDRD1, FAM90A26, SEPTIN6, ADAM29, EBLN1, ISG20L2, C1orf232, AVPR2, SPDYE9, F13B, DERPC, IGSF23, IGFL3, SMIM22, ZNF99, RHOJ, PNN, CFAP299, SDS, CIMAP1C, WEE2, GSC2,
MAB21L2, C20orf204, IL12A, MRLN, IRF8, RDH14, HHLA2, ALPG, AVIL, DYNC1I1, KCNJ15, CIMIP4, TMEM151A, GJB6, RSPH10B2, GRXCR2, TEKT2, LSM4, TRPC7, INTS10, PCDHGB2, NADK, PSMA8, NAPB, BAZ2A,
SLC9C2, FBXO39, IQCF1, TNFSF10, OCM, ACE2, FOXA2, PTGER1, BTNL3, PTPRC, IFNK, H2BK1, SLC25A47, B3GLCT, STMND1, SPOCK2, NEU4, EFNA1, ZNF622, SCARA3, KIF5A, SIRPB2, TMEM276-ZFTRAF1, C1orf162, CD177,
VGLL3, UBR3, CES4A, BEST3, SCRT1
